Organism: Homo sapiens
Source: Enrichr library RummaGEO DrugPerturbations 2025
Set type: genes differentially expressed after treatment with a drug or compound
Resource: https://rummageo.com/

Up-regulated or higher (556):
MFAP2, CEP112, GTF2I, BABAM2, RUNX1, FABP5, DLC1, RTBDN, FMNL1, HADHA, LHX5, LLGL1, ENTPD2, FAM50B, SLC1A6, SH3BP5, NAIF1, FBN3, CCDC47, ALCAM, TYK2, KIF1B, TUB, ZFAND3, THOC6,
LLGL2, ARMC8, STAP2, HNRNPUL2, WIZ, MMP2, STEAP3, STRN4, MAN2B1, GAA, RBBP8NL, TECR, PCBP1, ELF3, ZNF358, ERBB2, CRKL, THADA, GPN1, NPEPPS, UBE2K, HIF1A, NCAPD2, FAM220A, GNA12,
FOSL2, TRIM16, AAK1, CBX2, LRRC3, MAG, PEMT, HNRNPA0, BAIAP2, C6orf47, PLEKHA2, SON, HS6ST2, PAFAH1B1, NUP153, PPDPF, TAF6, S1PR5, UBE2I, H2AC6, SLC44A3, HOXD9, C1QL1, TGOLN2, RBSN,
HMCES, SLC4A1AP, UGT8, SIN3A, MCM3AP, SLC25A23, GLRB, ZBTB45, CRTAC1, SPINT2, ZFHX4, TNK1, LDOC1, CPAMD8, KLK9, FTO, PTK7, EXT1, PSME4, TNFRSF21, PRIM2, SEPHS1, TPP2, BCL7A, LONP1,
SYVN1, MYO1B, BRD3, HOXD10, NAGLU, JAGN1, SAGE1, RAD51, RHOQ, FBXO32, SMCHD1, PEX5, ELFN2, MPV17, NCK2, ZC3H4, CDK2AP2, FRMD4A, FRRS1, EHMT1, ZFP36L2, OTUD7B, MAP3K4, MSH2, ZNF584,
ASPG, TICRR, MLH1, PPP2R3A, KDELR1, PLOD2, FAHD2B, AHDC1, TRDN, TTC27, DPRX, MCC, LGALS3BP, NLGN2, STAT3, EIF2AK1, ENDOV, KDM4B, H3C7, KIAA0930, RAB40C, CEP131, RADX, OTULINL, LYPD3,
CCNI, VANGL2, TIAM1, PRKAB2, ATRAID, LMTK2, ALKBH5, RAB43, JOSD2, NDRG1, ST6GAL1, SOX4, EMILIN3, HNRNPM, METAP1, STK26, CMIP, WDR33, INSR, AGO2, NIBAN1, HIC2, DIP2C, MBOAT1, RANBP9,
MGST1, SH2D3A, BIRC5, KDM2A, INCENP, CASP6, UNK, REEP6, ATP2A2, KCNJ15, PCSK6, CMTR1, KRT7, UBA2, ROCK2, R3HDM4, DHX36, ZBTB7B, CACTIN, EPHB2, ZBTB12, GATA2, CALM3, GLG1, PHF13,
INHBB, MPZL1, KLF5, GJB2, MARCHF8, RNF26, NRBP1, MAGED4, CIC, MAOA, ISOC2, ZNF324, HOXD4, BMF, CREBBP, ARID1A, ILF3, SLC16A14, ZNF426, CTSF, NXN, AHR, PACSIN3, RAB7A, CYB561,
HOXB7, VPS51, FARP1, CTSH, RBM47, PTER, LATS1, PLEKHF1, MAB21L1, MTCH1, RAD23A, DYNLL2, DDIT4, LFNG, XAB2, RNF44, SETD1B, PSD4, EML4, CNN2, MMACHC, GPX3, NLGN4X, RPRD2, RASSF3,
USP42, TRIM59, DHX57, UNC5B, RGS9BP, SORD, RAB3D, CD86, WIPI2, GPD2, SEMA3F, FBLN2, NAGK, CAMSAP2, WWP2, ATL2, RNASE12, SHKBP1, CHTF18, TRIM44, DERA, TOX2, SNX17, UNG, ZFP36L1,
MED30, AMMECR1L, LMBR1, EMC1, H2BC9, HOMER2, PNRC1, TALDO1, NR1H2, TMEM14B, DENND2B, SYNGR2, THSD7B, SMC4, OXSR1, AKIRIN2, KLHDC3, CHST10, H1-2, FAM20B, ELOVL4, TP63, EEF1A2, FOXO3, PLA2G10,
NBDY, RTN4R, USP32, DHRS7, CCNK, FAM13A, PNPLA2, PAFAH1B3, MOGS, GDI2, WBP11, PYCARD, ADGRG1, SLC20A2, MAP2K7, WDR76, CGB8, MARCHF6, TNFRSF11A, CAPRIN1, MARCO, ZFP57, YWHAQ, CTDP1, MCM4,
C1orf210, EVA1A, PTGFRN, C1orf198, PHC1, MCM6, TRAPPC1, KPNA4, ANAPC1, EMB, MAGEA3, PPP1R13L, TRIM26, FOXK2, PXDC1, OST4, BAIAP3, SNRPN, NRM, LARP4B, TLE3, TUBB3, TNFRSF1A, KIFC1, RXRB,
PMEPA1, TUBGCP3, HDGFL2, RTKN, PRIMA1, TK1, ZNF592, COMMD7, DLK2, EHD2, SLC1A5, THBS1, TMCC1, RPL35A, TMEM25, GJB6, SP2, MSH6, DNM1, IGF2BP2, ZNF274, SLC7A1, ZNF385A, ATP1A4, FOXK1,
NKX1-2, FUCA2, DVL2, KASH5, MKRN2, RETSAT, LSM2, C19orf12, ZFHX3, MAP7, UBALD2, TTYH3, GRIN2D, SPCS2, ARID3A, AP2B1, LIMS1, ZSCAN22, C1orf116, LSR, PRKD2, TUBB6, AKR1C2, CUX1, AACS,
RASSF9, EHMT2, LRP5, NLRP7, GGCX, MXRA7, SEPTIN9, DROSHA, ADGRA3, ICOSLG, SLC38A10, SLC22A23, CCDC120, CBL, RUNDC3B, ZNF414, GNG4, NUDCD3, VPS37B, IGFBP7, ECHDC3, ERVMER34-1, KCTD11, GDE1, AKT2,
DIS3L, COX10, HOXC10, NHSL3, MCM3, LAMP1, UBR5, COL18A1, SLC44A2, TBX20, UCHL1, MAPRE3, RPS6KA1, CNTNAP3B, ALOX15, FBXO17, EXD2, HADHB, ALOX5, GLIS2, RTF1, ACOX1, NLRP2, PABPC4L, AURKB,
TMEM154, ABHD5, TFEB, TAPBP, LOC102724428, JPT1, PRKCD, FN3K, XAGE1A, SELENON, HRK, CRYBG2, DCAF7, NCAPH, NOP53, CORO2A, MARVELD2, CTNNB1, KIF13A, ILRUN, YPEL3, EGR1, CD2AP, ZBED4, ACTL6A,
PCDHB6, TMPRSS11E, SNX27, MAP1S, DMTN, PAQR7, EXOC3, CTAG1A, BRD1, CRTAM, TSC22D2, WDR81, ACTG1, BMP3, MEAK7, FLRT2, PPP3CA, RASEF, ARHGEF18, ANKRD18B, NFIX, CTCF, TFAP2A, DLX6, CANT1,
BRINP3, MIDEAS, CHST14, STXBP2, CD83, FIGN, PLEKHA5, RHPN2, SLC6A9, OVCH1, PHF14, WDR45B, MEMO1, PFKFB3, MARVELD3, HSP90B1, MRPS18B, RNPEPL1, JUN, MAPK1IP1L, LYRM4, TEAD3, PDIA3, UBE2G1, TBCD,
ULK1, WASF3, C6orf132, PDE4DIP, DLL1, SERF2, JAG2, TMEM40, WNT7B, C2CD2, CHEK2, PIK3R2, TAX1BP3, HOXC12, FAM171A1, DNMT3B, NID1, RNF10, PTGES, NPHP4, COL1A1, TNFAIP2, FAM120A, SLC39A7, MB21D2,
USP22, ZNF675, LRRC8D, TLE1, RAP1GAP2, OR8G5

Down-regulated or lower (541):
CENPT, ATP5IF1, TRAK2, ARGLU1, NDUFA1, GIMAP4, HSDL2, RNF181, ZBED5, LSM8, IKBIP, ANKRD1, C5, LDB2, WDR12, ZBTB18, PDZD11, SCAF1, DDX5, RBM39, RMDN1, CCL2, ATP5MC3, PELI2, NBPF15,
METTL5, INTS10, NAP1L4, PTGER4, APOBEC3G, UACA, ZNF180, HEY1, NDUFA6, UTP25, TRIB2, CAPN2, UQCRH, EIF2S2, TRMT13, CLEC1B, CIBAR1, WDR47, SELENOS, MDK, RAP1B, PDHA1, UROS, ATOX1, SLK,
UNC13D, TMC7, UPF3B, OAS1, MRPL24, MMP28, CDKN2C, SCML2, PIR, RASSF8, DOCK9, AGMO, ACOT9, NDUFS5, CARNMT1, ZNF486, HAT1, PTPRH, MTAP, TXN2, TMA16, SPRY2, POLG2, CPNE2, HINT1,
SF3A3, CARS1, C4BPB, APOL3, MRPL46, DOCK7, TIMM17A, RTTN, SSBP1, POMGNT1, TMEM138, AOPEP, RPL26L1, TAF9, MEF2A, PDE4D, GIMAP2, ASPH, OASL, PODXL, AK6, RHOJ, GAB2, LGR6, PLPP3,
PRELID3B, C8orf48, NEK9, PLPP5, PPM1F, COPS8, SLC35B4, DCTN6, MGLL, ITGBL1, NDUFA12, PSME3IP1, DPM1, S100A4, LRP8, C1GALT1C1, CHEK2, HCCS, PHAX, PPIA, TSC22D1, ESYT2, IAH1, SNN, CAMK2D,
HUS1, OSTM1, SUCLG1, NBPF8, HMMR, PEDS1, ORMDL1, CYB5B, TGFBR2, SMYD3, GPRC5B, GALNT1, FAR2, CDH5, OXTR, ETS2, TNFRSF25, RBM3, CAPRIN2, RHEB, TTC14, GSPT2, CAPN13, ARV1, TPST2,
ARF4, PSD3, OSBPL6, NAB1, ZWINT, PIGP, AURKA, NAPRT, ARPC2, IFI16, IFIT3, EMP1, COLEC11, HHEX, CDH8, ANGPTL2, TAF1D, LEPROTL1, COX7B, USP15, AMACR, GNA14, TNFRSF10A, MAPK6, NHLRC3,
DNAJC8, POC1B, CARD8, GNL3, IPO7, MRRF, TMX3, NDUFB6, CNTLN, RABGGTB, ARL2, B4GALT5, NRCAM, RTF2, ZRANB2, ADPGK, WDR73, GRHPR, ATP5PB, RSAD2, USP12, PSMD6, POLR3D, BORA, SLC44A5,
STK17A, PRNP, AIF1L, UHRF2, PRPF38B, SRSF5, RALGDS, RAI14, HAX1, CTSL, TFPI2, UQCRB, EOLA2, FKBP10, SDHB, RPS27L, CCNL2, TSLIG1, PDPK1, HSPE1, ZNF239, MEF2C, IL13RA1, PTPN13, ATP8B2,
RIPK2, LEO1, PID1, ATP5MF, ASAH2B, RXYLT1, GIMAP5, CDH11, CYB5R2, CPNE8, TM4SF1, DUS4L-BCAP29, DRAM1, BARX2, CCAR1, PRTFDC1, SARS1, PLBD1, WRN, SPOCK3, EIF3M, METTL3, TIMM23, MIMS2, MGST2,
GLDN, FOXRED1, UROD, RRM1, TCFL5, CEP55, DIS3, NRG1, LMO7, PTPRJ, PTPDC1, DCTN5, LARP7, RNASEH1, PPP1R8, ERAP2, FST, GFRA2, CLU, SPINK5, SSR2, COPS5, MTRF1L, LYRM1, IFI6,
SRFBP1, MSRB3, SETD7, CNPY2, ESD, GSTT2B, ETV5, CUTC, C1orf52, MT1M, DRAM2, HERC5, GRB10, CMPK2, ARFRP1, FASTKD2, SPRY1, TNFRSF10B, NDUFB8, ZCCHC17, SLC38A1, LRRC8A, PLAT, ZNF300, TM4SF18,
ALKBH3, NCF2, ECSCR, TP53RK, S100A6, CDCA2, MRPL32, SLC36A1, ETF1, NNMT, RSPO2, NAMPT, ANLN, INPPL1, SYPL1, GALNT5, RBMX2, IRAK2, CES2, TSPAN3, DKK3, ANXA1, FGF13, IGF2, RIGI,
OSMR, OSER1, ATP5F1E, LSM1, PTHLH, FAM120C, PFKFB2, MED8, ABI3, BLCAP, ALAS1, AK2, PCGF3, RARS1, TTC1, RBBP8, OCIAD2, GM2A, UBXN8, GIMAP8, ARHGAP31, AKR1C1, CYP2R1, DHX34, CD47,
PTTG1, PECAM1, KCNN3, TAF12, RNF152, NDUFS1, LAMA4, VIM, VMP1, HAUS1, DENND5B, IFITM2, CDKN2A, NUDT2, COX5A, CWC27, MAGOHB, FOXL1, THOC2, MRAP2, FGFBP1, NDP, DPYSL3, TMBIM4, REEP5,
MERTK, NFKBIZ, IFIT2, GGT5, SERPINE2, FERMT2, ZNG1A, IFIT1, TGDS, AP1S2, KIAA1191, PTCD3, CSRP1, NQO1, OGT, KYAT1, ARHGAP18, TCIM, PCDH9, SLC25A30, PLAU, CYSTM1, IFITM3, FEM1C, CWC15,
GSTM1, GHITM, TMEM243, CALCRL, LRIG3, NTSR1, MPG, C6orf141, TPPP3, CFDP1, MCTS1, COQ9, OAS2, FZD4, TAF13, MPHOSPH6, INTS6L, ISG15, ATP5MK, PDE12, LPAR1, TMPRSS11A, BTN2A1, GSTK1, DKK1,
SORT1, KRR1, REXO2, PMAIP1, TPM2, IFT25, UBE2T, MEOX2, HACD3, CUL1, DPP4, SCRN3, PTPRE, PLCB1, G3BP1, STC1, RPL9, C8orf33, PPP2R5B, PLTP, WASHC2A, SFR1, CEP170, NAAA, BIRC3,
MOK, HSD17B4, STK38L, SAP18, STING1, SCML1, CFH, PTGR1, HJURP, PTPRN2, CZIB, NDUFB3, DDX1, ENTPD4, ERCC1, MGP, IGFBP6, PLEKHG5, IFNGR1, CCDC18, PEAR1, PDE6D, NMNAT2, ATP5ME, RGS2,
SPAG7, AASS, INPP5F, IFIT5, TEX10, CALU, TXNDC15, PPIG, HABP4, ATP6V1G1, UBA3, SLC35G1, FLII, GNG11, TDRD10, NGEF, SOX7, ZDHHC6, CD55, SLC4A11, LIMK2, NOVA2, LARS1, DPY19L1, ARHGAP9,
GAS2L2, DYNC2I1, REXO5, MRPS15, SF3B6, ACTR3B, BLZF1, CDKN2B, GKN2, KCTD10, TK2, DENND5A, GIMAP7, B3GALNT1, SLC38A4, EGFL7, GUCY1A1, FKBP1A, CSE1L, ST3GAL6, SULT1B1, SNAPC1, PLPP6, SYNM, CHCHD3,
CD99, COX4I1, SLC25A37, PSMD7, TBC1D2B, RSRC2, MYL12A, ALDH3A1, CAVIN2, EXOC6, AGAP6, NARS1, UQCC1, STN1, FRMD8, DBNDD2

Set: GSE202434,GSE202438 6 V 0 TALAZOPARIB HUMAN
Study: GSE202434, GSE202438
